Organism: Homo sapiens
Source: Enrichr library LINCS L1000 Chem Pert
Set type: genes differentially expressed after treatment with a drug or compound
Resource: https://clue.io/

Up-regulated or higher (136):
ACSBG1, AKR1B1, AMDHD2, APOE, AQP1, ARHGAP26, ARHGAP28, ARHGAP33, ARHGAP35, ARID5B, ATP11A, ATP2B1, ATP2B3, ATP2C1, BAHCC1, BCL7C, BCLAF1, C11orf71, C1orf116, CACNG4, CACNG5, CAPN10, CARMIL1, CAV2, CCDC59,
CCHCR1, CCND2, CD44, CDV3, CEP104, CHD8, CLDN7, CPSF6, CYP3A43, DNAH9, DYRK2, EDA2R, EGFR, EI24, EMC7, EN1, EPHX2, ERC2, FAIM, FAM149B1, FAM174C, FGF5, GCFC2, GULP1, H2BC4,
HCG4B, HDAC6, HNF4G, HNRNPAB, HOMER2, INKA2, IRS4, ITGB5, JPT2, LAP3, LDB3, MAP2K3, MYOZ2, NABP1, NPEPL1, NPRL3, NQO2, ODR4, OR10J1, P4HA2, PHKB, PKLR, PLOD2, PLP1, PLS3,
PLSCR2, PLSCR4, PLXDC1, PLXNA1, PLXNB1, PNP, PODXL, POLR1C, POLR2J, POLR3F, PPP1R14B, PRCP, RAD50, REEP4, RFPL2, RFX1, RGS5, RIMS2, RNASEH2A, RPA1, RPL18, RPL31, RREB1, SH3BP5, SIKE1,
SLC22A1, SLC26A1, SLC29A1, SLC30A10, SLC38A7, SLC3A2, SLC5A6, SMYD3, SNAPC3, SOD2, SOX11, SPINK2, SPN, SPPL2B, SQLE, SRC, SRGN, SSTR3, SYK, SZRD1, TAF1A, TMT1A, UBQLN2, UTP14A, WNT7A,
WSB2, ZNF93, ZNHIT1, ZNRF4, ZP2, ZPBP, ZRSR2, ZSCAN12, ZSCAN16, ZYX, ZZEF1

Down-regulated or lower (61):
- ACTB (actin beta)
- ADRA1A (adrenoceptor alpha 1A)
- AGXT (alanine--glyoxylate aminotransferase)
- AKAP13 (A-kinase anchoring protein 13)
- AMZ2 (archaelysin family metallopeptidase 2)
- APEH (acylaminoacyl-peptide hydrolase)
- APMAP (adipocyte plasma membrane associated protein)
- APOL3 (apolipoprotein L3)
- ARF6 (ARF GTPase 6)
- BBIP1 (BBSome interacting protein 1)
- BLK (BLK proto-oncogene, Src family tyrosine kinase)
- BLOC1S1 (biogenesis of lysosomal organelles complex 1 subunit 1)
- BMAL1 (basic helix-loop-helix ARNT like 1)
- CALCRL (calcitonin receptor like receptor)
- CALM1 (calmodulin 1)
- CALY (calcyon neuron specific vesicular protein)
- CARD10 (caspase recruitment domain family member 10)
- CASP10 (caspase 10)
- CCDC144A (coiled-coil domain containing 144A)
- CD53 (CD53 molecule)
- CD7 (CD7 molecule)
- CD93 (CD93 molecule)
- CEP135 (centrosomal protein 135)
- CES3 (carboxylesterase 3)
- CHN2 (chimerin 2)
- CNOT3 (CCR4-NOT transcription complex subunit 3)
- CNOT8 (CCR4-NOT transcription complex subunit 8)
- DNAH3 (dynein axonemal heavy chain 3)
- DRD1 (dopamine receptor D1)
- DUSP3 (dual specificity phosphatase 3)
- ELOB (elongin B)
- ERAL1 (Era like 12S mitochondrial rRNA chaperone 1)
- ERGIC3 (ERGIC and golgi 3)
- FLJ42627 (uncharacterized LOC645644)
- GALR1 (galanin receptor 1)
- GNG5 (G protein subunit gamma 5)
- H2BC8 (H2B clustered histone 8)
- HESX1 (HESX homeobox 1)
- HSPH1 (heat shock protein family H (Hsp110) member 1)
- IFI44L (interferon induced protein 44 like)
- IGFBP1 (insulin like growth factor binding protein 1)
- IL16 (interleukin 16)
- IL27RA (interleukin 27 receptor subunit alpha)
- KIR3DX1 (killer cell immunoglobulin like receptor, three Ig domains X1 (pseudogene))
- KRT12 (keratin 12)
- LOC1720
- LSR (lipolysis stimulated lipoprotein receptor)
- MELK (maternal embryonic leucine zipper kinase)
- MISP (mitotic spindle positioning)
- MYL9 (myosin light chain 9)
- POU5F1P4 (POU class 5 homeobox 1 pseudogene 4)
- PROS1 (protein S)
- QTMAN (queuosine-tRNA mannosyltransferase)
- RAB11FIP2 (RAB11 family interacting protein 2)
- ZNF132 (zinc finger protein 132)
- ZSCAN18 (zinc finger and SCAN domain containing 18)
- ZSCAN2 (zinc finger and SCAN domain containing 2)
- ZSCAN5A (zinc finger and SCAN domain containing 5A)
- ZSWIM1 (zinc finger SWIM-type containing 1)
- ZWILCH (zwilch kinetochore protein)
- ZWINT (ZW10 interacting kinetochore protein)

Gene list: CPC014 A549 24H-x0379-10.0
